Gene list: CRCGN017_MCF10A.WT.HP_24H:B07
Species: Homo sapiens
Database: Harmonizome dataset Carcinogenome Chemical Perturbation Carcinogenicity Signatures
Description: 5,7-dichloro-4-(4-fluorophenoxy)quinoline 102.9 um perturbation at 24 h in MCF10A.WT.HP (Carcinogenome)
Set type: small molecule perturbation
Association: gene-small molecule perturbation associations by differential expression of gene following small molecule perturbation
Measurement: gene expression by L1000 assay

Increased expression (23):
- CXCL2 (C-X-C motif chemokine ligand 2)
- NFKBIE (NFKB inhibitor epsilon)
- TBP (TATA-box binding protein)
- DCUN1D4 (defective in cullin neddylation 1 domain containing 4)
- KIF5C (kinesin family member 5C)
- NUCB2 (nucleobindin 2)
- UBE2L6 (ubiquitin conjugating enzyme E2 L6)
- TCEA2 (transcription elongation factor A2)
- GLRX (glutaredoxin)
- HMOX1 (heme oxygenase 1)
- CDC7 (cell division cycle 7)
- TBC1D8 (TBC1 domain family member 8)
- DZIP3 (DAZ interacting zinc finger protein 3)
- REV1 (REV1 DNA directed polymerase)
- ZNF514 (zinc finger protein 514)
- CXCL3 (C-X-C motif chemokine ligand 3)
- HOXA5 (homeobox A5)
- MAP4K3 (mitogen-activated protein kinase kinase kinase kinase 3)
- GATB (glutamyl-tRNA amidotransferase subunit B)
- SEC24B (SEC24 homolog B, COPII component)
- DUSP2 (dual specificity phosphatase 2)
- UCMA (upper zone of growth plate and cartilage matrix associated)
- COQ8A (coenzyme Q8A)

Decreased expression (37):
CCNB1 CD81 ADRB2 PMM2 G3BP1 GADD45B LTA4H CASZ1 PFN1 RBM34 HOXC11 VPS51 C1QBP HOXC10 AGER MSMO1 TOMM20 PGGHG HERC6 PTGIR XAB2 CLIC3 ULBP2 ABCA3 NBEAL2
NOSIP EMP2 ALDOC GPRC5A BNIP3L DNAJB1 PIK3C2B RPS5 TLE5 CLDN4 TNFSF12-TNFSF13 METRN
